Gene list: BRD-K57080016_selumetinib_MDAMB231_24_h_3.33_um
Species: Homo sapiens
Database: Harmonizome dataset LINCS L1000 CMAP Signatures of Differentially Expressed Genes for Small Molecules
Set type: small molecule perturbation
Association: gene-small molecule associations by differential expression of gene following small molecule perturbation
Measurement: gene expression by L1000 assay

Increased expression (75):
- MBNL2 (muscleblind like splicing regulator 2)
- FYN (FYN proto-oncogene, Src family tyrosine kinase)
- BST2 (bone marrow stromal cell antigen 2)
- ANXA4 (annexin A4)
- RNF103 (ring finger protein 103)
- IGFBP3 (insulin like growth factor binding protein 3)
- PDLIM1 (PDZ and LIM domain 1)
- THBS2 (thrombospondin 2)
- GSTM3 (glutathione S-transferase mu 3)
- LPIN1 (lipin 1)
- IFIT1 (interferon induced protein with tetratricopeptide repeats 1)
- RAMP1 (receptor activity modifying protein 1)
- FAM117A (family with sequence similarity 117 member A)
- IFI6 (interferon alpha inducible protein 6)
- IFI27 (interferon alpha inducible protein 27)
- PXDN (peroxidasin)
- LAMP2 (lysosome associated membrane protein 2)
- ARMCX3 (armadillo repeat containing X-linked 3)
- IFNGR1 (interferon gamma receptor 1)
- CYB5A (cytochrome b5 type A)
- TPM2 (tropomyosin 2)
- BEX4 (brain expressed X-linked 4)
- ASS1 (argininosuccinate synthase 1)
- FOSL2 (FOS like 2, AP-1 transcription factor subunit)
- FOXO4 (forkhead box O4)
- DNAJB2 (DnaJ heat shock protein family (Hsp40) member B2)
- CEMIP (cell migration inducing hyaluronidase 1)
- MYL9 (myosin light chain 9)
- MUC1 (mucin 1, cell surface associated)
- PROS1 (protein S)
- MX2 (MX dynamin like GTPase 2)
- NFKBIA (NFKB inhibitor alpha)
- ITGAV (integrin subunit alpha V)
- ACTA2 (actin alpha 2, smooth muscle)
- EFNA1 (ephrin A1)
- ISG15 (ISG15 ubiquitin like modifier)
- HMGCS1 (3-hydroxy-3-methylglutaryl-CoA synthase 1)
- PELI2 (pellino E3 ubiquitin protein ligase family member 2)
- FLNB (filamin B)
- QPRT (quinolinate phosphoribosyltransferase)
- KRT19 (keratin 19)
- RGS5 (regulator of G protein signaling 5)
- LAPTM4B (lysosomal protein transmembrane 4 beta)
- GATA6 (GATA binding protein 6)
- GABARAPL1 (GABA type A receptor associated protein like 1)
- CELF2 (CUGBP Elav-like family member 2)
- FILIP1L (filamin A interacting protein 1 like)
- STAT3 (signal transducer and activator of transcription 3)
- HOXC6 (homeobox C6)
- MFAP5 (microfibril associated protein 5)
- LDLR (low density lipoprotein receptor)
- SPON2 (spondin 2)
- OSR2 (odd-skipped related transciption factor 2)
- 1060P11.3
- SQSTM1 (sequestosome 1)
- ALCAM (activated leukocyte cell adhesion molecule)
- DSTN (destrin, actin depolymerizing factor)
- SC5D (sterol-C5-desaturase)
- MAGEA3 (MAGE family member A3)
- ADD3 (adducin 3)
- ABAT (4-aminobutyrate aminotransferase)
- YPEL5 (yippee like 5)
- SLC39A14 (solute carrier family 39 member 14)
- CRISPLD2 (cysteine rich secretory protein LCCL domain containing 2)
- OSBPL9 (oxysterol binding protein like 9)
- PRKCI (protein kinase C iota)
- BEX3 (brain expressed X-linked 3)
- HSPG2 (heparan sulfate proteoglycan 2)
- CBLB (Cbl proto-oncogene B)
- TPM1 (tropomyosin 1)
- KDM3A (lysine demethylase 3A)
- COL5A1 (collagen type V alpha 1 chain)
- ACKR3 (atypical chemokine receptor 3)
- BAMBI (BMP and activin membrane bound inhibitor)
- KLHL24 (kelch like family member 24)

Decreased expression (71):
- ADAM28 (ADAM metallopeptidase domain 28)
- ADRB2 (adrenoceptor beta 2)
- ANO1 (anoctamin 1)
- ASPH (aspartate beta-hydroxylase)
- CA1 (carbonic anhydrase 1)
- CA12 (carbonic anhydrase 12)
- CA2 (carbonic anhydrase 2)
- CAPG (capping actin protein, gelsolin like)
- CCL19 (C-C motif chemokine ligand 19)
- CCND1 (cyclin D1)
- CDCP1 (CUB domain containing protein 1)
- CENPU (centromere protein U)
- CLC (Charcot-Leyden crystal galectin)
- CXCL9 (C-X-C motif chemokine ligand 9)
- DBF4 (DBF4-CDC7 kinase regulatory subunit)
- DTL (denticleless E3 ubiquitin protein ligase adapter)
- DUSP4 (dual specificity phosphatase 4)
- DUSP6 (dual specificity phosphatase 6)
- EIF5A (eukaryotic translation initiation factor 5A)
- EREG (epiregulin)
- FEN1 (flap structure-specific endonuclease 1)
- FOSL1 (FOS like 1, AP-1 transcription factor subunit)
- FZD1 (frizzled class receptor 1)
- GABRP (gamma-aminobutyric acid type A receptor subunit pi)
- GALNT3 (polypeptide N-acetylgalactosaminyltransferase 3)
- GCLC (glutamate-cysteine ligase catalytic subunit)
- GPM6B (glycoprotein M6B)
- HLA-DQA1 (major histocompatibility complex, class II, DQ alpha 1)
- HMGA1 (high mobility group AT-hook 1)
- HMGB2 (high mobility group box 2)
- IDO1 (indoleamine 2,3-dioxygenase 1)
- ITGA6 (integrin subunit alpha 6)
- KANK1 (KN motif and ankyrin repeat domains 1)
- KCNN4 (potassium calcium-activated channel subfamily N member 4)
- LTF (lactotransferrin)
- MCM3 (minichromosome maintenance complex component 3)
- MGLL (monoglyceride lipase)
- MMP12 (matrix metallopeptidase 12)
- MMP9 (matrix metallopeptidase 9)
- MUC5B (mucin 5B, oligomeric mucus/gel-forming)
- MYO10 (myosin X)
- NDC80 (NDC80 kinetochore complex component)
- NT5E (5'-nucleotidase ecto)
- ORC1 (origin recognition complex subunit 1)
- PDE4B (phosphodiesterase 4B)
- PHLDA1 (pleckstrin homology like domain family A member 1)
- PHLDA2 (pleckstrin homology like domain family A member 2)
- PMP22 (peripheral myelin protein 22)
- PRG2 (proteoglycan 2, pro eosinophil major basic protein)
- RRM2 (ribonucleotide reductase regulatory subunit M2)
- RUBCNL (rubicon like autophagy enhancer)
- S100B (S100 calcium binding protein B)
- S100P (S100 calcium binding protein P)
- SATB2 (SATB homeobox 2)
- SERPINB5 (serpin family B member 5)
- SERPINE2 (serpin family E member 2)
- SFRP1 (secreted frizzled related protein 1)
- SLC20A1 (solute carrier family 20 member 1)
- SLC27A2 (solute carrier family 27 member 2)
- SOX9 (SRY-box transcription factor 9)
- SPATS2L (spermatogenesis associated serine rich 2 like)
- SPP1 (secreted phosphoprotein 1)
- SPRY2 (sprouty RTK signaling antagonist 2)
- STC1 (stanniocalcin 1)
- STX1A (syntaxin 1A)
- TCN1 (transcobalamin 1)
- TESC (tescalcin)
- TGFA (transforming growth factor alpha)
- TMEM158 (transmembrane protein 158)
- TPSAB1 (tryptase alpha/beta 1)
- TPSB2 (tryptase beta 2)
